Organism: Homo sapiens
Source: Enrichr library LINCS L1000 Chem Pert
Set type: genes differentially expressed after treatment with a drug or compound
Resource: https://clue.io/

Up-regulated or higher (254):
APBB2, CD44, DDX56, ANGPTL2, ARHGAP11A, MARF1, NCK1, SRCAP, COL18A1, DUSP22, DDX52, CNPPD1, ZWINT, GRK6, RASA1, DMTN, SLC17A7, TNFRSF25, CDC20, AURKA, CDKN2D, DTL, DSG2, FOXO4, CCND2,
PTGES, ANGPT2, DKFZP434A062, IDUA, HIGD1B, DCUN1D4, GNAS, LST1, HFE, ATXN10, DNAJC16, CRH, ACAT2, DST, ITGB4, EI24, FBXO24, GRM1, ANXA2P1, ATP5MJ, CXCR6, APLP1, GRTP1, PTPN12, KAT2B,
ALDH1B1, BIRC2, BMAL1, ACOT9, COPS8, ALAS1, PLS1, BCL7C, VCAM1, PPP6R1, HLA-F-AS1, ANKRD26, PNP, PRRC2A, MIA2, LIG3, ZXDC, CEP68, SYNGR3, CD300A, ABAT, KCTD14, ANXA9, IGFALS, RAB3GAP2,
NFIB, CACNA1F, ATP6V0A2, HOMER2, DPM2, PTK2B, GNAI3, CCHCR1, DPT, LAMA1, AGL, HSPA4, APPBP2, RELB, DHX38, CDK13, APOE, AOX1, ARHGAP12, ABCC6, NR2F6, XK, ACOX1, NRXN2, CTNNA1,
AKR1C3, EDEM3, KRIT1, PTN, DKK3, PLPBP, EFNB2, ACADL, SPP1, ANKRA2, GK, EXOG, PDGFRA, GTF2E2, PTPRF, CAMK2B, ADSL, ABCF3, LAMA3, LIMCH1, CAPN1, CRYGB, ITGA2, ARL4C, BIN3,
ZXDB, C2CD2L, TAF7L, TEAD3, IGF2R, LHCGR, NEU2, PKP3, SNX6, AKR7A2, CPNE6, ADARB1, LEPR, CCNA2, BIN3-IT1, APIP, PROM1, ANKMY2, ADCYAP1, AKR1A1, IRS1, NR3C1, BNIP3, PTPRC, CFH,
CTSL, IL1R1, DNMT3L, HAB1, MAP3K4, ERG, AKR1C2, ATP6V0A1, PPP1R3D, BEST2, IL17RC, ZWILCH, RMC1, CEP85, AMDHD2, CCDC86, ANXA2P2, PACSIN3, PRC1, ADAM17, ETV2, HSPH1, ACLY, DCTD, SLC25A4,
JAG2, NOP14-AS1, COPS7B, ZNF430, BAP1, IGF1R, GALR2, ACOX3, BAIAP3, COLGALT2, FSHB, COPA, TAF1A, LETM1, AQP4, CEP162, CS, GTF2H3, EN2, CACNA1D, ADAM23, CRYGC, ADIPOR1, CA12, DR1,
FAM53C, ELK1, PPP2R3B, TCP11L1, ABR, CCNA1, CYP2E1, DLGAP1, KIR2DS4, IFT122, KCNF1, NOTCH1, DAPK1, RIPOR1, C10orf95, AKIRIN2-AS1, NRG1, MPIG6B, GP6, CLU, DHRS12, CRYGA, CNTNAP2, GRK5, EPHA3,
BBX, PTPN21, CCDC144A, BCL6, DPH5, CAPN11, CREBL2, ARHGAP28, CASQ2, ZNF492, KCNK10, ALDH3A2, GSTM1, LHX3, ALDH7A1, GABRA6, ENSA, ARID1A, ZNF516, H2AX, ABCC3, MXI1, NPM1, AKAP9, ARTN,
APLNR, SMC1A, PIN1P1, ADAM22

Down-regulated or lower (279):
SUPV3L1, CLEC1B, IFNA10, HS3ST3A1, GLOD4, ADCY2, CYP1A1, CGA, ACTR5, RAB3GAP1, EBP, CLIC3, CXCR1, CDKL5, CAPN2, CASK, OXCT1, APPBP2, CAPZB, ADD3, DNAJA2, ARL2BP, DIMT1, FRZB, CTSE,
NPRL3, ARL6IP4, NCK2, HEMK1, DDX43, CDC42EP2, ALX3, ADGRB1, EPHA4, ELMO1, CDC16, DBN1, GATA3, ARHGAP35, ELK4, NR3C1, EFCAB14, ADGRE3, ANKRD27, WIPF2, ARID4B, POLD4, MTDH, ZNF84, IGFLR1,
ADCY1, GMIP, FKBP1A, NRIP3, AGK, GCNT1, CCZ1, RRN3P1, ASMT, DSP, DGCR6L, UTP25, ASB8, BBIP1, LINC01565, ABHD17A, B3GALT1, CALHM2, LAGE3, DAXX, CABIN1, DCAF7, DPP6, NOSIP, CIRBP,
ADSL, ATP8B4, TENT5A, AGER, CD47, DKK3, CD207, DNAJC4, EDA, TAF6, KNG1, FRAT2, DUSP4, ACTB, CD8A, BLK, DIPK2B, USP7, CD44, CCNB2, ASB1, DSCC1, DVL2, KLF15, EPB41L1,
HEATR1, ANKHD1, SNRPD3, EIF2AK1, CCDC93, CNOT7, BCR, CCL5, GABRA5, HADH, URI1, POLR1HASP, CDH18, IL1A, CMKLR1, MOG, ASPN, GNPAT, HLA-DMA, PPP1CA, FZD1, UBE2L6, FGFR2, EVX1, TRAPPC6A,
SLF2, ZNF395, ZNF839, ATP2A3, DGKA, ARMC8, FASLG, CLCA1, EED, JPT2, DDX18, ZC2HC1C, ZNF93, MVB12B, CDHR5, EIF4A1, CHD3, FBXO42, FTCD, ACTN4, GPR161, CCT8L2, ACTR2, DNAH17, CCNT2,
FRMPD1, COL5A1, P2RY13, CD3G, DCAF8, ZNRF4, BBS10, AMD1, DTNA, HAUS5, BAHD1, POP4, IKBKE, CSPG5, EIF1, RPN1, CD80, ADAMTS8, CCHCR1, STAT5B, CLTB, GABPA, COL4A3, TOR4A, ZNHIT1,
ARAP2, DEGS1, EIF4G1, CBX3, CHAT, BMP4, AIP, SYNE2, EML3, FBRS, ZP2, GUCY1A2, MYL9, ARHGAP25, PSME2, CHD7, H2AC6, GFI1B, ERAP1, COA1, SHB, CADM4, GPATCH3, APC2, CD4,
CES3, UBE3C, VAV3, CRYBB1, GOSR1, ATP2C1, GGCX, ATP2B3, NPAS2, FAM149B1, ALDOA, ZRSR2, APAF1, ZPBP, CSNK1G1, ASAH1, FAM13A, AARS1, AKAP13, AOPEP, TSPAN3, GORASP2, GABRP, ATP5MG, ZSCAN16,
CACNA1I, ADAM5, BTN3A1, NRP1, MYO1F, BAG3, ATP9A, ANKLE2, HUNK, LYRM1, CD84, H2BC5, GAPDH, CROCC, HR44, AARSD1, FBLN2, NENF, PAPPA2, DENND3, USP14, NVL, CDC14A, SMNDC1, BAZ2A,
MYO10, TMCO1, EPHA3, FBXO11, CACNG2, TIMM17B, BRD4, CASP10, TCF3, APOBEC3G, BCL6, ATP6V1A, FUBP1, FERMT2, ARHGEF40, TCERG1, ACO2, GLRX3, AASDHPPT, CD244, GRM4, NUSAP1, AFM, FGB, CTRL,
ARHGEF12, IL6, MNAT1, BSPRY

Gene list: CPC006 MCF7 24H-vorinostat-11.1
